Organism: Homo sapiens
Source: Harmonizome dataset CMAP Signatures of Differentially Expressed Genes for Small Molecules
Set type: small molecule perturbation
Association: gene-small molecule associations by differential expression of gene following small molecule perturbation
Measurement: gene expression by microarray

Increased expression (97):
ABCF2, ABTB2, ACBD4, ADAM23, AFF4, ALAD, APOL2, ARHGDIA, ASIC1, B3GALT4, B3GNT1, CASP10, CDC42, CDC42BPA, CDK5, CFAP68, COX4I1, CRK, DDAH2, DDX31, DDX6, DGAT1, DNAAF1, DNAJA4, DNASE1L1,
DPY19L2P2, DYNC2I1, EFEMP2, EHD2, EXD3, FAM3A, FGGY, FLJ42627, GCAT, GNL3L, H2AC14, H2AC18, HEMK1, HSDL2, IDH3G, IGF2BP3, IL22, IQCK, LRRC40, LUC7L3, MAGED2, MC1R, MPC1, MZF1, NFAT5,
NFIC, NR2C2, NRP1, NXF2, OR1D2, PAFAH1B1, PARP16, PHKA2, PIM2, PINK1, PLK4, PPFIA4, PPFIBP1, PRICKLE3, PSG4, PSG6, PTPN4, RAB28, RDH5, RPS2, RRP12, RUNX1, SCAND2P, SCGB2A2, SEMA4G,
SLC25A16, SMAD5, SMUG1, SOX12, SPRED2, STS, SULT2B1, SULT4A1, TDRD3, THRB, TM2D1, TMEM144, TMEM212, TMEM231, TMEM242, TNFRSF13B, TRAIP, TRIOBP, UBOX5, UNC45A, WDTC1, ZNF276

Decreased expression (100):
TRIM25, DNAJC1, SNHG20, PFAS, SPRING1, CLTCL1, CIDEC, SCML2, BCORL1, RPL23AP32, SERPINE2, E2F6, MBOAT2, ADAP2, NKG7, CFAP44, TST, TIMM50, ZNF701, BMAL2, DYRK3, ZNF571, KANSL1L, PROSER1, ZDHHC11,
ST3GAL5, APOLD1, PARG, MICAL1, MPDU1, RGL1, MED4, AKTIP, CNBP, TRABD, IGSF6, RNF7, DGLUCY, GNG7, SH3TC1, TOM1, PLCB3, ENTPD7, MAP3K2, SDC4, ZBED1, GPR85, URB2, IPPK, TMEM177,
ZNF232, RGS13, CCZ1B, LILRA6, NRBP1, MYL12A, DSE, IFNAR1, RPS6KB2, FZD6, CD101, PRMT1, FAM114A1, NKRF, LILRB4, ZNF32, PADI2, AZI2, CHMP6, LRCH3, SLC8B1, PLAG1, TBC1D17, ZNHIT2, OR7E47P,
DNAJB2, ANAPC15, RAB11FIP5, CCDC9, BCL7C, AGO4, ACTR1B, ACYP2, PFDN1, DBF4B, TRAF1, DTX4, TESK1, NT5M, GTPBP8, RUSC2, COL15A1, TEC, KPNA4, TFEB, IFI44L, GLTP, MS4A6A, SHPK, UBXN6

Gene set: acetohexamide-1870
